Experiment: RARA KO MOUSE GSE31280 CREEDSID GENE 1677 UP
Species: Mus musculus (genes given as human orthologs)
Database: ChEA3 benchmark signatures
Content: genes that go up after a single transcription factor is knocked out, knocked down or overexpressed (GEO study)

Genes (328):
ABCG1, ACBD3, ACCSL, ACP5, ACYP2, ADGRA2, ADGRF5, ADGRG6, ADRB3, AGO2, AK4, AKAP9, AKIRIN1, AKR1A1, AMMECR1, AMN, ANKRD49, ARG2, ASH1L, ATG4C, ATP6V0B, ATP6V0E2, ATPAF1, AURKC, BAZ2B,
BEND5, BMP8A, BMP8B, BTBD19, BTF3L4, CAAP1, CALHM6, CAMK2B, CAP1, CAPN3, CCDC120, CCDC163, CCN3, CDC20, CDH5, CDKN1C, CENPE, CEP135, CFAP144P1, CFAP91, CHD2, CHRNA5, CIDEA, CLPS, COA7,
COL26A1, COL9A2, COX15, CPEB2, CPT2, CREBBP, CSN3, CSPG5, CSTF2T, CTPS1, CXCR4, CYP4X1, DAZL, DCLK3, DDX6, DHCR24, DIPK1A, DMAP1, DMRTB1, DNAJB3P, DNAJC6, DOCK7, DPH2, DUSP5, EBNA1BP2,
ECHDC2, EFCAB14, EFCAB7, EIF2B3, EIF3A, EIF4G1, ELAVL4, ENTPD7, EPHX2, EPM2AIP1, EPS15, ESCO1, ESF1, EVA1A, EXO5, FAAH, FAF1, FAM178B, FAM193A, FANCD2OS, FETUB, FKBP6, FMR1NB, FOXA1, FOXJ3,
FPGT, GABARAPL1, GADD45A, GALNT2, GAS2L3, GCM1, GGT1, GLI1, GOT1, GPBP1, GPBP1L1, GPRC5A, GPX7, GRK3, H2AC25, H2BC27P, H4C11, H4C2, H4C3, HASPIN, HGD, HIVEP3, HMGN3, HOOK1, HPDL,
IFT25, IFT74, IGSF3, IPO13, ITGB3BP, JAK1, JAM2, JUN, KANK4, KDM6A, KIF2C, KLF4, KLHL27, KLK8, KMT2E, KRT19, KRTDAP, KTI12, L1TD1, LAD1, LDHB, LEPROT, LGI2, LIN54, LIPA,
LPAR1, LRRC41, LRRC42, LRRN4, LRTM2, LUZP1, MACF1, MAGEB16, MAGEF1, MAGOH, MAGOHB, MANBA, MAOA, MAP10, MAP6, MAP7D2, MIER1, MKNK1, MKS1, MMACHC, MOB3B, MOBP, MORC1, MRPL37, MSANTD4,
MTUS2, MYL7, MYO1F, MYSM1, NDC1, NDUFS5, NEFH, NFYC, NIPBL, NOSTRIN, NOXRED1, NPHS1, NRDC, NRP2, NRSN2, NSUN4, NXN, OMA1, P3H1, PABPC4, PALM2AKAP2, PARS2, PIK3R3, PIMREG, PLAA,
PLEKHD1, PLET1, PLK3, PLPP3, PNMA5, POMGNT1, PPCS, PPIE, PPIH, PRAMEF12, PRAMEF8, PRKAA2, PROM1, PRPF38A, PRPH, PSMA8, PTCH2, PTGS2, PTPRF, RAB3B, RAD54L, RARA, RARB, RB1CC1, RBP1,
REC114, RERG, RIMKLA, RIMS3, RLF, RNF11, RNF141, RNF169, ROCK1, RPL39L, RSPH4A, RTN1, S100A6, SCAPER, SCMH1, SCP2, SELENOP, SEMA3E, SERPINF1, SFMBT2, SFT2D3, SGMS2, SHE, SIX4, SLC15A1,
SLC25A28, SLC25A31, SLC2A1, SLC35D1, SLC35F3, SLC38A4, SLC39A6, SLC43A3, SLC9B1, SLCO4C1, SLCO5A1, SMAP2, SMC2, SMC4, SOHLH2, SORCS2, SOX13, SPATA6, SPESP1, SQLE, SRSF12, SSBP3, STIL, STK31, STMN2,
STRA8, SVBP, SYCE1, SYCP2, SZT2, TAL1, TCEAL1, TEK, TESK2, TEX12, TGS1, THOC2, TLE6, TLNRD1, TM2D1, TM4SF5, TMEM125, TMEM218, TMEM35A, TMEM69, TMTC1, TNFRSF13C, TOE1, TPPP3, TRAM1L1,
TRIT1, TSIX, TSPYL5, TTC39A, TTC4, TUBB2B, TUBB3, TUSC1, TUT4, TXNDC12, UCHL1, UQCRH, UROD, USP1, USP24, ZBED5, ZC3H13, ZC3H15, ZCCHC18, ZFHX4, ZFP69, ZFYVE28, ZIC2, ZKSCAN4, ZMPSTE24,
ZP3, ZSWIM5, ZYG11A
